# Cell-essential genes in SJNB-13

Organism: Homo sapiens
Source: BioGRID ORCS
Library: Human CRISPR Library v.1.1 (CRISPRn, knockout, Cas9)
Format: Pool, negative selection
Genes scored: 17995
Analysis: BAGEL
Hit criterion: Score.1 (Bayes Factor) > 0.0
Study: Behan FM (2019), PMID 30971826

Genes with a Scaled Bayesian Factor (BF) greater than 0 were identified as fitness genes (hits) for this cell line in this CRISPR screen. The modified BAGEL analysis computed gene-level BFs by the sgRNAs by averaging them instead of summing them. A 5% FDR threshold was used.

Hits (1577):
RGPD2, GPX4, RAN, MYCN, PRELID1, SNU13, BCL2L2-PABPN1, CSNK1A1, POLR2C, RPS18, SOD2, RPS28, PCNA, SNRPE, NDUFC2-KCTD14, RPS3, RPP25L, EIF4A3, PLK1, RPL13, RPS8, SNRPD3, AARS1, RPL15, RGPD6,
RPL37A, RACK1, EXOSC6, SDHAF1, EIF2B5, RPL21, CCND1, RPL34, H2BC7, PSMA1, RPL5, FAM86B1, HSPA8, DDX56, RPL31, TUBB, CSE1L, RPS23, MED11, TYMS, ATP6V0C, CPSF3, SF1, LCE1E, RPS11,
TUBGCP4, EIF3F, SRSF7, SF3B5, RBX1, RPL18A, SMU1, PKMYT1, TTC27, RPA3, POLR2L, RPL36, QARS1, CDC27, PDCD6IP, MRPL57, PHF5A, PPWD1, SRSF2, GNB1L, UBL5, TBC1D3F, PHGR1, GTPBP4, ATP5F1A,
CDC23, TUT1, RPS19, PHB2, CDK1, PSMA3, RPS12, CDC16, HSPE1, DARS1, ESPL1, RAD51, MCM7, MCM2, RPL36A, PSMD3, XAB2, AAMP, KIF23, ACTR10, COPS5, RPA1, MARS2, MED14, RPL23,
PSMB5, SF3B3, HAUS7, RABL2A, PSMD12, PHB1, PRKRA, RPL8, POLR2A, CHMP4B, H3C13, XRCC6, COPA, POLD1, CHMP2A, RPS5, COPB1, TINF2, PSMB3, TRMT112, RUVBL2, PSMB2, CCNL1, LAS1L, POP1,
ATP5F1B, COPB2, RPAP1, ATP6V0D1, DDX21, DHX36, INTS9, RPL3, ATP2A2, DDX47, SBDS, LYRM4, INTS11, EIF3D, EIF6, HSPD1, RBBP4, HEATR1, BUB3, ERCC2, RPS7, GMPPB, PSMG4, TUBA1C, PSMD11,
H2AC14, PPP4C, SRP19, TIMM13, PRPF19, TXNL4A, NOL6, SUPT6H, POLD3, RPL11, MDN1, CENPM, ELOB, RPL18, POLR2I, DDB1, PUF60, MRPS31, MAT2A, NSL1, HSPA9, ORC6, MFAP1, TTI2, HNRNPK,
AURKB, CDC7, PSMC4, MTBP, RBMX, DHX9, NRDE2, ERCC3, ZBTB35, DTL, SS18L2, DNM2, WDR36, POLR2B, CAD, EIF3A, MED28, ABCB7, FDX2, ACTB, FDPS, PRELID3B, POLR2F, YRDC, EIF3B,
HJURP, ZPR1, RABGGTB, NPIPA5, GPN2, WDR77, GTF2E2, CIAO3, SNRPF, CTDP1, GUK1, GTF2H2C, NKAP, RPP38, DONSON, RPS9, NDC80, KRT86, FTSJ3, ARL2, HNRNPH1, EIF2B2, ATP6V0B, OGT, RRM1,
PSMD6, ISCA1, EXOSC3, RPS14, IBA57, PCBP1, PGAM4, SNRNP200, UBA52, CDK6, TIMM23, LSM3, ERH, EEF2, SNRPB, POLR2H, EIF2B3, NOP58, LTO1, SDHC, MED30, WDR43, NEDD8, DYNC1I2, SNRPD1,
DBR1, PPP2CA, NDUFB9, SNAPC3, CKAP5, IGBP1, H2BC9, WDR33, RBM17, IMP3, LONP1, TICRR, PSMA2, SRF, THOC3, CMPK1, NUDT21, SPDL1, YY1, SRSF3, ELOC, ZNG1C, RPS15A, CIAO2B, NDUFB4,
U2AF1, CARS1, UBE2I, BIRC5, PSMC3, KIF18A, DNAAF5, POLR1F, CWC22, DDX10, TIMM10, ALG2, MARS1, TAF10, LSM7, RCC1, MAK16, TERF1, TRRAP, CLNS1A, CDC20, EPRS1, SEC13, SOX11, SON,
RHOQ, POP5, SUMO2, ACO2, RPL27A, CCNK, VPS25, TIMM44, RPS6, EXOSC4, HNRNPU, DUT, PFDN6, PSMA7, RPL7, SKP1, UTP20, PCID2, DHFR, MED6, VCX2, MCM6, HMGCS1, IARS1, SAE1,
WEE1, OIP5, POLE2, SNRPA1, RPP21, KIF11, HMGCR, RPS20, ELP4, GSPT1, NUP155, RPL4, SF3A3, PISD, NARS1, SPC24, THOC2, TOPBP1, GGPS1, WARS1, PPAN, VPS28, SDHD, BANF1, SAP18,
RFC5, SRSF1, RBM22, WDR70, NUP93, RRP9, PSMB7, DDX28, SMG6, CDC73, RAD51C, CDT1, NIFK, PSMA6, CENPA, RANGAP1, CDC37, NUP133, POLR2K, RPL32, VCP, NUS1, ASH2L, TTC1, H2BC3,
NPLOC4, ZNG1A, SF3B2, ARCN1, DTYMK, EFTUD2, EIF4E, PRPF38B, TOP2A, RPL10A, TTI1, CLP1, RPS4X, RTEL1, CENPW, PSMC6, PRIM1, ECD, ARIH1, RPSA, RNMT, RPL35A, RCL1, DDX11, TUBGCP3,
RBM25, RRS1, MCM5, NOP10, NUTF2, PRPF38A, ISCU, TRIM37, RPA2, RPLP2, ANAPC2, ROMO1, UQCRFS1, DAD1, GRWD1, RACGAP1, ATP6V1B2, VDAC1, TNPO3, PSMC1, PSMB4, ZMAT2, ASCL1, ORC1, MRPL17,
RPL30, COX17, SDE2, NMD3, YARS2, SLU7, SART1, NAT10, ATP6V1C1, TOMM40, MVD, DYNC1H1, MTO1, PRMT5, ABT1, XRCC5, GINS2, POLR3B, FECH, RPS24, MAD2L1, CACTIN, H2AC6, VHL, TANGO6,
EIF3I, NIP7, UPF2, CDC123, MED20, VRK1, FNTB, MRPL43, TXN, RPS16, PLRG1, CDC6, DDX39B, RRM2, IQCB1, AFG2B, CDC5L, RPS13, FARSA, BRF1, PGAM1, NFS1, BRF2, RRN3, DDX55,
RPS15, CSNK2B, RFT1, POP7, FARSB, EIF3G, EXOSC9, RPL7L1, PDCD7, DHFR2, SRP68, PAM16, TRIAP1, WDR18, GTF2H2, LSM4, POLR3A, RPL6, RPL22, MRPS34, TAF5, PWP2, SNRNP35, WDR55, NDUFA8,
UBB, POLR3C, ATP5MG, EXOC1, RPL27, CDK11A, NOSIP, LCE3D, SPCS3, EIF2B4, PCF11, VARS2, NSMCE3, NDUFS3, MMS19, ANAPC5, EIF1, H2AC12, CSTF3, CRNKL1, PPP1R10, ZNF830, HNRNPA1, H2BC4, KRTAP4-8,
MAX, BRD4, FIP1L1, PPP1CB, DHX33, CCT4, KARS1, LSM5, RRP12, SUPT16H, NDUFB3, TSR2, POLR1C, SKIC8, CFAP298, NOB1, GINS1, RPL13A, THOC5, MED31, RPLP0, WDR75, MRPL55, PSMB6, YARS1,
GTF3C2, RPS21, DDX42, ATP5PO, HAUS6, DYNLRB1, NDUFAF8, HAUS8, HNRNPL, ALYREF, FCER1A, HNRNPA2B1, GINS4, TUBGCP2, PRPF6, MTG2, IGF1R, CTNNBL1, TRNT1, BYSL, ANKLE2, CHCHD1, CCT8, ZC3H4, POLD2,
PMF1-BGLAP, EFNA3, SPOUT1, SNRNP70, DUXA, UROD, RPL26, SRSF11, CCNA2, MASTL, SCO2, CLSPN, RIOK2, GLRX5, RPF2, LSM2, EIF2S1, MZT1, NDUFA2, H2AC17, SNAPC2, MBTPS2, SNW1, NDUFAB1, NDUFC2,
MRPL38, DHCR24, EIF5, ZCCHC9, EIF2S2, GPN1, RBBP6, RPL24, GBF1, DCTN4, COG1, SUCLA2, DCTN5, SART3, FOXM1, NHP2, AFG3L2, PPIL2, LARP1B, LRRC37A3, MAD2L2, SOD1, RPTOR, INTS3, GPS1,
NUF2, UXT, DHX16, POLR2D, SLC30A9, NDUFA6, INTS2, NVL, H3C15, PGD, NCBP2, UBR4, ISCA2, IQCJ-SCHIP1, ZNF443, DNAJC19, PDCD11, DDX54, NXF2, POTEJ, SF3A1, LCE2C, PAK1IP1, RBMX2, ARMC7,
ETFRF1, ALG1, TSC22D2, CENPL, FCF1, POLR3H, COX19, SPC25, CUL3, PABPC1, RFC4, BRIX1, WDR46, TUBGCP5, DHX37, PPP1R15B, UTP23, GET4, ALG13, DNMT1, NRF1, INTS8, EAPP, NDUFB7, YAE1,
COPE, AKIRIN2, PPP1R2, AVPR1A, FXN, CCT5, PDSS2, ZBTB11, UQCR10, AMY1B, HOXD13, NUP107, MCM3AP, XPO1, TTF2, TSLIG1, HSF1, CRCP, U2AF2, ARMC10, H2BC13, AASDHPPT, CHAF1B, MRPL9, CLASRP,
PCM1, SSU72, CDC26, CIAO1, PSMD14, GABPB1, SRP54, TMEM258, MEPCE, SF3B1, AP2M1, ANAPC4, TUBGCP6, DENR, OPA1, RAD21, DDX51, IREB2, RAD1, ANGPTL5, VARS1, THOC7, SEC61A1, C12orf75, FIS1,
TPT1, TELO2, RPS27A, H2AC20, RNF168, RFC1, RPL38, WDR82, CEP55, SACM1L, POLR2E, RPL14, PMPCB, ATP5F1D, BUD23, RTF2, SSB, MRPL24, SCARF1, RRP15, ELL, DCTN2, DHX15, GEMIN5, USPL1,
ETF1, RRP7A, MRPL36, DDX41, MCM3, PMVK, NLE1, RPLP1, INTS6, MVK, CMTR1, MED10, ZNF407, BCAS2, MED9, PABPN1, CTR9, KAT8, ATP1B3, SPRTN, XRCC2, PFN4, HAUS1, WDR25, METTL17,
PSMC2, ALG14, PAFAH1B1, ADAM32, EIF3C, CTPS1, NDUFA11, EIF4A1, VMP1, H3C14, MCM10, UTP25, CCT7, GARS1, RIMBP3B, CDK7, EMX2, PPCS, EXOC2, ANKRD34B, METAP1, TGS1, SDHB, EIF1AX, UMPS,
MED21, NUP85, HRK, CENPE, PPP1R7, WBP1, INTS4, AQR, HARS1, YJU2, EXOSC1, WDHD1, RTF1, TRAPPC3, TRMT61A, CIT, MRPL41, PELP1, RUVBL1, EXOSC10, PRPF8, POLR1A, TRAPPC8, IK, H2AJ,
GABPA, TIMELESS, NDE1, GLUD2, ATM, MCMBP, INTS7, SF3B4, FSAF1, MRPL58, RTCB, RTL8B, ERCC6L, PMF1, COQ4, NUMA1, WDR48, GTF2A2, NUP214, NUP160, HINFP, TOMM22, TIMM9, EEFSEC, INTS5,
TONSL, NOTCH2NLA, UQCRC2, ADAM10, PSMC5, NOL7, MRPL35, TFIP11, CHMP6, PMPCA, PCBP2, BAG4, EEF1B2, DDX20, SMC4, TSG101, HNRNPC, PSMA4, SNRNP40, DDN, NOP56, DHDDS, PIM1, EPCAM, ASIC1,
IPO11, BUD13, PPP2R3C, DIMT1, KRTAP5-10, ARID2, PRAC1, RFC3, NDOR1, TAF6, NCBP1, COPS8, CCT2, SFPQ, DDOST, CPSF1, KIFBP, CCNH, TBCD, PIH1D2, BCL2L1, UBA6, COPS2, SNRPD2, ATP13A1,
IRS2, WDR83, CACNA2D1, MRPS14, MED18, PSMD13, KCNJ9, RSPH9, ELP2, BTBD8, ANLN, PCDHGC3, MRPS11, ELP1, CHEK1, CADM4, MRPS21, CWF19L2, AGPAT1, MRPS35, LIMS4, LAMTOR3, OSTC, CYTH1, SIN3A,
CTU2, VPS18, GPN3, SCYL3, MT1E, SYMPK, SMG7, U2SURP, COQ2, MRPL46, LCE1F, RPP40, HCFC1, RPUSD4, ISY1, MCM4, POLR2M, PRCC, TARS1, HSCB, TCP1, NDUFS2, PRPF40A, BRMS1L, MTIF2,
CRKL, ELP6, NAA38, TUBG1, STEEP1, UQCRC1, EFL1, DMAP1, NAA15, TRAPPC11, RPAP3, BAZ1B, FBXO17, EXOC3, MTOR, SPCS2, TCEAL3, TPR, AK3, EGR2, GTF2B, LHFPL4, LRIG1, CAPZB, EBF2,
COPS6, GOT2, ZFC3H1, GADD45GIP1, CHCHD4, DDX18, NAE1, RPS19BP1, MIXL1, BTAF1, MRPS24, ALAS2, NOL12, ABCF1, DPAGT1, MOCS3, OSBP, PLEKHA8, MRPS27, PCGF1, DHRSX, ZNHIT6, POLR2G, YBX1, CYTH3,
DMAC1, SCAF1, AHCTF1, UBE2M, GOLGA6A, DCUN1D1, PDXP, RWDD4, CMC2, GPKOW, GTF3C4, ZNHIT2, SF3A2, SYS1, GAR1, MRPS18B, CAMSAP3, SSRP1, MED24, FNTA, NUBP2, EIF3L, NCAPD3, XCL1, AATF,
MAGED4, SLC25A3, AFG2A, PRMT1, SAP130, KRTAP4-11, EXOSC2, IPPK, MESP2, IPCEF1, RPL19, EIF3H, UBC, PTPMT1, UBE2C, ZRSR2, NDUFAF4, SUPV3L1, POLA2, RPL12, LIG1, SMARCA4, YJU2B, ATAD5, LUC7L3,
POLR3F, SF3B6, UPF1, DKC1, ARRB1, NOMO1, DPH3, EXTL3, MIS12, GMPS, PIN4, THAP1, USP15, GOSR2, CPSF2, PZP, NDUFB1, SLC35A1, GAPDH, NAA25, SACK1D, PYURF, CLEC11A, DCPH1, GLMN,
ANXA8L1, PHOX2B, CXXC1, H2AB3, SDHAF3, NDUFV2, MRPL23, MRPL34, BAMBI, RGPD1, PLGLB2, GOLGA8R, MAPKAPK5, PES1, NKAIN3, POLE, CEACAM6, TBCB, ACIN1, MRPL53, HPCAL1, USP39, ANTXRL, MRPL47, NDUFS8,
TRA2B, HDAC3, RBM8A, DCTN3, RPL35, IDI1, RNF113A, SRP9, MRPS26, CORT, FAM13B, GGTLC1, DDX27, AUTS2, PRDX4, MPHOSPH8, CENPT, MLST8, TMEM178A, DNAJC17, WNT6, PHAX, PTMA, TBCC, TRAPPC13,
FCGR1BP, INTS12, LIN9, PRCP, ACOT9, PRPF18, MRPS28, DNM3, KANSL2, CENPK, ATP5PB, MYBBP1A, SMARCA5, MOS, ZMAT5, FTCD, NUP88, H2BC11, CIAPIN1, DDX49, DAP3, UTP15, PSMD7, IMP4, CD164,
ATR, TRIM49D1, OSGEP, PIKFYVE, TMEM183A, CCNC, MANSC4, COXFA4, KIF1A, ALG11, TUBA1B, SPCS1, TOP3A, PSMD8, KPNB1, PRAMEF6, PRAMEF5, PELO, TAF7, FBXW11, CARD16, TRAPPC1, TSLIG2, PSMD1, DNAJA3,
ATRIP, ATP5ME, THAP11, EIF3M, FASN, ELF1, HOXC9, ACAD9, LRRK2, PKP4, NOM1, ATP10A, EIF4G1, TAF1, ANAPC11, DRD5, COG3, NDUFA13, NSF, ALG1L1P, MFN2, DNAJC9, MRPS16, LARS1, DENND5A,
TMEM126B, NAF1, CENPC, TUBG2, INTS10, GBP1, LCE2B, DNLZ, ZDHHC20, FBXO5, SNAPC1, SIRAL1, EIF3E, ANKRD18A, NELFCD, RFPL4A, H2BC6, XRN1, PNN, SLC25A41, ATAD2, THAP5, GTF2H4, MAGEA2, GNG5,
DLK1, TIMM29, ATP6V0D2, EPM2AIP1, CCT3, GTF2H3, MRPS30, TFRC, WBP11, ADAM2, ETNK1, ORM1, KRTAP4-2, PRP4K, KRTAP4-6, COPS4, AARS2, PCDHB11, NELFB, ORC5, AP2S1, CEP350, ORMDL2, RPE, RINT1,
MDM2, NPHP3, BRINP2, NUAK2, PSMF1, RAD9A, SLC39A10, FANCI, FRMD7, H2AC18, CTXN1, CYCS, FAAP20, PURB, CRYAB, DYNLT1, CENPN, PRC1, CTCF, KAT6A, MSANTD2, FSD1L, INTS15, DUSP14, RPS6KA2,
PLA2G4B, LCE2A, DDX59, GTF2E1, QSOX2, ARL11, SLC9B1, BMP10, UBE2L3, VWCE, RPL37, MSTO1, AK4, ZNF92, SYCP1, KCNH5, SRRT, NCAPH, HAUS3, PCK2, KLHDC8A, CA5A, MCRS1, ORC3, BTF3L4,
KRR1, ENPP3, SNX13, ZNF212, EGF, ELP3, FAAP24, ANKRD6, ACKR4, PSG11, TFAM, WRAP73, INO80, TXNL4B, HOXC13, ZBED11, PPIL1, MRPS25, MECR, DNAJC6, IPO7, IGDCC4, SRCAP, BCL2L12, RPAP2,
PPP5C, PRR13, PROB1, BORCS5, SNAPC4, ERCC6-PGBD3, AKAP9, HUWE1, ELAC2, GTF2F1, LDB1, HSPA5, KIN, NDUFAF5, FAM25A, RRAGA, EVI5, KIF14, MAGEB5, GZF1, SNAPIN, ADAMDEC1, PTPRD, TFB2M, PDRG1,
ZBTB34, FFAR4, RILP, CEP44, LETM1, COX7B, ITPK1, PKD2, CDC45, LSM14A, TAF1A, NUFIP1, MRPL4, NRAS, TAF6L, SLC4A7, RANBP9, ATP6V1H, PAICS, GTF2IRD2B, GEMIN7, NCAPG, SMC1A, FH, SLC7A6OS,
LTB4R, PFDN2, ACVR2B, EIF2S3, C2orf68, PPP2R1A, IARS2, LIAS, SRPRA, COX18, CNOT1, ATP5F1C, H4C16, RBM14, HS6ST2, ATP5PF, SMC2, XRCC3, EP400, EBNA1BP2, HOXD12, OGDH, SETD1B, FBXO9, RCOR2,
HDX, MYO1G, SGO1, RNPC3, WFS1, TMA7, RRH, SURF6, KIF3A, CERS2, FDXR, ANKRD31, MED4, NKAIN2, NECTIN4, DCTN6, HSPE1-MOB4, BSPH1, MORC3, NRBP1, ZNF236, MTAP, PPP1R11, NPC1L1, NDUFS7,
SEH1L, SFMBT1, NDUFS1, UBA2, CCDC117, AARD, PCDH10, BACC1, MMGT1, ZNF404, SLX4, ATL2, ARF6, THOC1, ATP11B, LACTB, OTUD1, GTF2H1, PRPF4, SRP72, CD5L, NOP16, CCDC144A, GPR176, CACNG6,
MRPL28, RBM48, COX6B1, ATP6AP2, EHMT2, STARD6, THUMPD2, MED7, CLHC1, RHCE, ARHGAP30, CDC40, NBAS, RAB41, RPRD2, H2AC7, FARS2, MED22, UBE2N, EEF2KMT, NSA2, CCDC43, MRPL21, MAP4K4, CLK3,
ANGPTL3, ANAPC1, TK1, DIS3, GINS3, RMI2, IFNW1, H3C11, PNISR, ARFRP1, GRN, NELFA, PIK3R1, CCDC112, CPSF4, APC, MLLT1, LIN54, CCDC86, ENPP1, ARHGAP24, PSMD2, ZNF207, MTFMT, DDX24,
ARHGEF5, RBMXL1, PCBD2, PRDM1, IGLON5, MIPEP, SMG8, UBTF, FASTKD4, MED12, INIP, AP3S1, AURKA, LRRC17, PCGF5, PKM, ZNF208, TSEN2, POP4, AQP12B, HOXA6, AGTPBP1, SMG1, PPAT, F8A3,
EIF2B1, NPEPPS, KRTAP5-6, DUSP12, SMARCE1, MEIOC, CCDC160, KIF4A, ITGA11, MED29, EXOSC7, HYPK, COQ3, NDRG3, NOP14, SHB, FBXO25, CEBPD, CNGA1, BPTF, ILF2, UBE2D1, NOL4L, CARS2, ABHD15,
TRIM72, HOXA9, PML, TWNK, MMS22L, FANCL, RPGRIP1L, H2BC26, TIMM22, EML5, CANT1, ADSL, OXSM, NDUFB10, MTIF3, NPBWR2, MAST2, SOX30, FAM50A, NCKAP5L, GNL3, NUBP1, ACOT2, NAPG, KDM5C,
EEF1AKMT2, RBM34

Cells: SJNB-13 (Neuroblastoma Cell Line)
Setup: Timecourse, 14 Days
Phenotype: cell proliferation
